Gene set: Ralimetinib dimesylate_RKO
Species: Homo sapiens
Database: Harmonizome dataset Tahoe Therapeutics Tahoe 100M Perturbation Atlas
Description: Ralimetinib dimesylate perturbation in RKO cell line (Tahoe Therapeutics)
Set type: drug perturbation
Association: gene-drug perturbation associations by differential expression of gene following drug perturbation
Measurement: gene expression by RNA-seq

Increased expression (100):
HSP90AB1 EXT1 ENO1 CREB5 SMYD3 MT2A RAD21 ASPH C2CD2 AHNAK ANXA2 MKI67 TPM4 STC1 SET PHC2 TPD52 PARP4 DYNC1H1 S100A2 HSPD1 RASA2 PTMA PRKDC FHL2
ERC2 XPO1 CAPN2 ZEB1 LAMB3 ARFGEF3 UTRN BIRC3 RPL7A RAD51B RPL7 RPS8 CENPF UPP1 NAP1L1 RPS12 SAMD4A ANXA5 SPTBN1 BRWD1 NIPBL RB1CC1 MATR3 JUN CEP250
ADAM9 ERO1A TAF15 PCM1 ZNF292 AKAP9 MAP4K5 EXOC6B KTN1 RPL23 KPNB1 S100A6 PTP4A2 MAP3K2 PPFIBP1 RPLP1 USP3 SYNE2 SHANK1 GADD45A CD44 OGA SERPINE1 TMEM245 HMGB2
RPS27A RPL37A PDE4D CEP95 CKAP5 ANKRD12 RBPJ PALM2AKAP2 PRELID2 ZBTB43 ITGA2 RNF19A MYH9 TOP2A KIF20B VPS13C RPL4 NCKAP1 RPS13 USP47 BUB3 ITFG1 FEZ2 HNRNPA1 MAPK14

Decreased expression (100):
SEMA3A, DLC1, FRMD6, HDAC9, NABP1, NAV3, FLNB, SLC38A2, DGKI, PBX3, ABL2, HSPA5, IMMP2L, ARHGEF28, NAV2, SP100, HSP90B1, ZSWIM6, ZNF438, SND1, EGR1, ZFAND3, POTEF, INTS6, MMAB,
RCOR1, STAT1, BNC2, TMSB10, ARHGAP22, GBE1, ASAP2, EFNB2, LPP, SUPT3H, HMGA2, SON, DDAH1, UAP1, RIGI, PTPRG, EIF4G3, LOC112694756, MTAP, HNRNPC, DENND1A, WNT2B, LARP4B, CAST, PLSCR1,
HERC4, SLC20A2, MTHFD1L, ITPR1, CUX1, CALD1, VTI1A, SHC1, IARS1, IFI16, COL27A1, GPATCH2L, DDR2, NLK, PPP1R10, CUTC, RAB7A, ATP2A2, ADAMTS6, MCTP1, FNDC3B, FRMD4A, IQCJ-SCHIP1, RIC1, PARD3,
MAPKAP1, ZNF609, RUNX1, BIRC6, PCNX4, ERBIN, TRAF3, KRR1, ZBTB38, ARIH1, PARP14, CTIF, BRD4, P4HB, SCMH1, TIAM2, CSTF3, PRRC2B, SFPQ, FUBP3, MX2, ALCAM, ERC1, TRIP12, ZNF407
